# CPC006 VCAP 24H-BRD-K64642496-40.0

Organism: Homo sapiens
Source: Enrichr library LINCS L1000 Chem Pert
Set type: genes differentially expressed after treatment with a drug or compound
Resource: https://clue.io/

Up-regulated or higher (83):
AASS ACAA2 ACSF2 ADH5 AKAP13 AKT1 ARHGEF17 ARID4B ASMT ATG3 C2CD5 C5 CBLL1 CDC14A CDHR1 CDKN2D CLCNKB CLOCK COCH CREM CYP2W1 DCAF10 DCAF11 DNAJC6 DTNA
EFCAB11 EPAS1 EPHX2 ERLIN1 FBXO9 FERMT2 FKBP1A GNAT1 GRID2 GTSE1 H2BC8 HAVCR1 HOMER2 HOXB8 HSD17B11 ICA1 IDH3A IL16 IL6ST ITGB2 ITGB3 ITGBL1 ITSN1 JUN KDM4A
KRT16 KRT4 LOXL1 MVB12B NUDT9 OAT P2RY14 P2RY2 PLCE1 PLIN3 PPARG PPFIBP1 PPFIBP2 PPIA PRKAG2 PRKCI PTGDR PTK2B RALBP1 RBCK1 RBM15B RENBP RRP8 SPAG7 STX1A
TAOK2 TBC1D1 TDRD3 WASHC3 ZWILCH ZWINT ZXDB ZXDC

Down-regulated or lower (92):
ADAM5 ADAMTS9 ADD3 ADRB2 ADSS2 AKR1C1 ANKRD27 ANKRD36BP2 AP4S1 APOC4 APOE ARHGAP25 ARL4A ATXN2L BABAM2 BCAR3 BHMT2 BMP5 BTN3A1 C2CD2 CADM4 CALCOCO1 CCND3 CD14 CD86
CDC42 CDK14 CDK2 CENPC CFAP69 CHMP6 CLSTN1 CNIH1 CNOT4 CNPY2 CNTLN CYP1A1 DAXX DDX27 DEGS1 DEPP1 DNAJC9 DOK4 DUSP3 EED EGFR ELMO1 ESRRA EXOC3 EXTL1
FAM13A FBXW4P1 FERMT2 FGFR2 FLJ11292 FRAT1 FRAT2 FRMD4B GFI1B GFRA2 GRB10 GRK3 HNRNPL HROB JMJD6 KIFBP KPLCE LAGE3 LINC00588 LYRM1 MYL9 NIBAN1 NUS1P3 P4HA2 PGRMC1
PSG6 PSME1 PSME2 RECK RSRP1 SEC61A2 SNTB2 STAT5B TGFBR2 TIMM17B TOR1A TRAM2 ZMIZ1 ZNF821 ZNF83 ZNF862 ZNF91
